Organism: Mus musculus
Source: Enrichr library RNAseq Automatic GEO Signatures Mouse
Set type: genes differentially expressed between conditions of a GEO RNA-seq study

Up-regulated or higher (250):
2810039B14Rik, 9430015G10Rik, Abhd2, Acat1, Ackr3, Aco2, Adcy1, Adora1, Agpat2, AI593442, Aifm1, AK010878, Ak2, Akap5, Amn, Apela, Aprt, Por, Atp1a2, Atp1b1, Atp5f1a, Atp5f1b, Atp5f1d, Atp5mc1, Atp5mc3,
Atp5mg, Atp5mj, Atp5mk, Atp5pb, Atrip, B4galt7, Bcar1, Bdh1, Bex1, Bex3, Brd8, Ca2, Ccne2, Cda, Cds1, Cep89, Ces5a, Cfap251, Cgref1, Chchd10, Chchd2, Chchd4, Chchd7, Chrna1, Churc1,
Ckb, Cluh, Coq7, Cox4i1, Cox5a, Cox6a1, Cox7a2, Cox7b, Cox7c, Cox7c-ps1, Coxfa4, Coxfa4l3, Crip2, Csrp2, Cst3, Cth, Ctsz, Cxcr2, Cyp3a13, Dcaf12l1, Dcbld2, Dennd5b, Dgat2, Dgkk, Dnajc9,
Dpep2, Dut, Dynll2, Eapp, Efhd1, Ehd4, Eif1ad, Elp6, Emp1, Epn3, Eps8l2, Fdx1, Fez2, Frmd8, Gars1, Gm10053, Cycs, GM13225, Gm15645, Gm20430, GM20678, Gm29666, Gm9797, Gmeb1, Gnat1, Got1,
Gpx4, Gramd2a, Gstm1, H2-T13, H2-T7, Hadh, Haus8, Hdac1, Hk1, Hspe1, Htra1, Id2, Idh3a, Idi1, Igf2bp1, Igsf8, Iqgap2, Jam2, Jarid2, Kcnc2, Kcnn1, Klf4, Klhdc8a, Klra4, Lce1f,
Lce1g, Ldlrap1, Lhfpl4, Lmnb1, Lrig3, Lrrc17, Lrrc2, Lrrc74b, Lrrn1, Lsm8, Ly6c1, Mapk13, Mettl3, Mfge8, Mpc1, Mpc2, Mpp3, Mrpl13, Mrpl14, Mrpl37, Mrps26, Myzap, Nanog, Ndufa11, Ndufab1,
Ndufb2, Ndufb3, Ndufb6, Ndufb8, Ndufb9, Nme2, Nme7, Nox4, Nr0b2, Nudt19, Ogdh, Osbpl1a, Oxct1, P2ry2, Pappa, Pbld2, Pcolce2, Pde4dip, Pea15a, Pgam1, Pgap1, Pgm5, Pgr, Poldip2, Polr2k,
Ppa1, Ppip5k1, Ppp2r2c, Pramel4, Prdx5, Procr, Prom2, Prss23, Rad9b, Rap1gap2, Rasgrp3, Rbbp7, Rcan2, Resf1, Ret, Rmc1, Sag, Rps13-ps1, Rrm2b, Rwdd4a, Samd15, Samhd1, Sat1, Serpinb1a, Serpinb9g,
Sgta, Siva1, Slbp, Slc16a1, Slc25a39, Slc28a3, Slc31a1, Slc35f6, Slc40a1, Slc60a1, Slc7a14, Sod2, Sorl1, Sox11, St3gal6, Sympk, Synb, Syt13, Tacstd2, Tent5a, Tex2, Tfrc, Tgm2, Thbd, Ticrr,
Tigar, Timm22, Tinagl1, Tmem97, Trdc, Trim12a, Trim6, Trpc4ap, Tspan1, Tuba1c, Txn2, Unc119b, Uqcc5, Uqcr11, Uqcrfs1, Usp2, Vdac1, Vnn1, Washc4, Xaf1, Zan, Zfp462, Zfp607a, Zmynd8

Down-regulated or lower (250):
2200002D01Rik, 9930111J21Rik2, Aatf, Acta1, Actn1, Adgrg6, Adnp, Afdn, Ahnak, Ahnak2, Akap12, Amot, Amotl1, Angptl4, Ankrd1, Antxr2, Anxa1, Aplp2, Apobec3, App, Axl, BC021767, Bcl2, Bmpr1a, Brd1,
Bst1, Camk2n1, Cbl, Cbx6, Ccdc171, Ccdc186, Ccdc50, Ccn1, Ccn2, Ccnd1, Ccnd2, Cdk19, Cdk6, Cenpf, Cfap74, Chd8, Chst12, Clcn5, Cnot12, Cnpy4, Cp, Cpeb1, Crnkl1, Csad, Cspp1,
Cst6, Ctla2a, Ctnnd1, Cxcl12, Cyp1b1, Ddah1, Dennd11, Dnmt3a, Dstn, Dtx4, Dync1h1, Dync2h1, Edn1, Efcab14, Efna5, Egfr, Ehd2, Ehf, Entpd7, Epha4, Epn2, Erc2, F3, Fam107b, Fbxl5,
Fermt1, Filip1l, Fndc3b, Foxp4, Frmd4a, Gcnt2, Ggct, Gm10335, GM10717, GM10719, Gm12346, Gm13158, Gm14253, Gm14735, Gm15542, Gm15823, Gm28439, Gm4204, Gpnmb, Gpr165, H1f4, Heatr6, Hipk2, Homer2, Igf1r,
Ikbke, Ildr1, Itfg2, Itgb1, Itpripl2, Itsn2, Jpt2, Elk3, Klhl15, Kmt2d, Krt6a, Krt7, Lamb1, Lats2, Lbh, Leprotl1, Lgi4, Lmo7, Lpar6, Lpcat1, Lpp, Lrrc8c, Lrrk1, LTO1, Lurap1l,
Maml2, Manf, Mapk6, Mecp2, Mex3a, Mib1, Mical2, Msn, Mtpn, Mxd4, Myadm, Myl12a, N4bp1, Nab1, Nbea, Nectin4, Nek7, Nes, Npnt, Nsd2, Nt5c2, Nucb2, Nudcd3, Odad1, Osbpl3,
Oxr1, Pabpc1, Pcdh1, Pcyox1, Pdcd4, Pde7a, Pdia4, Pdia6, Pdlim7, Pet117, Phf12, Pik3c2a, Pik3ca, Plagl2, Plat, Plaur, Plekhg3, Plekhn1, Plekhs1, Plin2, Plscr3, Pmepa1, Ppl, Prex2, Prnd,
Prrc2a, Prxl2a, Ptpn13, Ptprj, Pwwp2b, Rab11fip2, Rabgap1l, Rad23a, Ralbp1, Rasa1, Rassf10, Rassf3, Rbms1, Rc3h2, Rgs12, Rigi, Rin2, RP24-116C19.5, Rsf1, Runx1, Sack1g, Scel, Scfd1, Secisbp2l, Sema3c,
Septin11, Serp1, Sesn3, Sirt7, Slc39a5, Slc4a4, Snapin, Snx11, Sox4, Spred3, Sptbn1, Srcap, Srpk2, Srsf5, Ssh1, Stk38l, Stx6, Syn3, Syne2, Taok3, Tcf20, Tead1, Tenm2, Thbs1, Timp2,
Timp3, Tmem134, Tmem176a, Tmem181b-ps, Tmprss11e, Tnrc6a, Tnrc6b, Tpm3-rs7, Trim16, Tsc2, Tulp4, Ube3a, Ubn2, Ubxn11, Usp46, Uxs1, Vangl1, Wls, Xirp2, Xpa, Ybey, Yipf3, Zbtb1, Zfhx3, Zfp90

Set: Err Gamma-Driven Pancreatic Acinar GSE161757 1
Study: GSE161757
